Organism: Homo sapiens
Source: Enrichr library LINCS L1000 Chem Pert
Set type: genes differentially expressed after treatment with a drug or compound
Resource: https://clue.io/

Up-regulated or higher (55):
- PLS1 (plastin 1)
- NR0B1 (nuclear receptor subfamily 0 group B member 1)
- HESX1 (HESX homeobox 1)
- ITPK1 (inositol-tetrakisphosphate 1-kinase)
- RPA1 (replication protein A1)
- SOX11 (SRY-box transcription factor 11)
- GULP1 (GULP PTB domain containing engulfment adaptor 1)
- KCNMA1 (potassium calcium-activated channel subfamily M alpha 1)
- CNOT8 (CCR4-NOT transcription complex subunit 8)
- ANAPC5 (anaphase promoting complex subunit 5)
- AFM (afamin)
- CNOT3 (CCR4-NOT transcription complex subunit 3)
- ADCK2 (aarF domain containing kinase 2)
- GOLGA1 (golgin A1)
- PKLR (pyruvate kinase L/R)
- ADSL (adenylosuccinate lyase)
- KLHL35 (kelch like family member 35)
- AURKA (aurora kinase A)
- LDAH (lipid droplet associated hydrolase)
- NUP188 (nucleoporin 188)
- DKK3 (dickkopf Wnt signaling pathway inhibitor 3)
- MELK (maternal embryonic leucine zipper kinase)
- STX1A (syntaxin 1A)
- NR3C1 (nuclear receptor subfamily 3 group C member 1)
- EDA2R (ectodysplasin A2 receptor)
- ATXN2L (ataxin 2 like)
- DLEC1 (DLEC1 cilia and flagella associated protein)
- GPD2 (glycerol-3-phosphate dehydrogenase 2)
- NPAS1 (neuronal PAS domain protein 1)
- CLEC1B (C-type lectin domain family 1 member B)
- CMAS (cytidine monophosphate N-acetylneuraminic acid synthetase)
- CD8B (CD8 subunit beta)
- CLOCK (clock circadian regulator)
- ALDOA (aldolase, fructose-bisphosphate A)
- BCL2 (BCL2 apoptosis regulator)
- BLOC1S1 (biogenesis of lysosomal organelles complex 1 subunit 1)
- HEY1 (hes related family bHLH transcription factor with YRPW motif 1)
- DNAH3 (dynein axonemal heavy chain 3)
- CCDC144A (coiled-coil domain containing 144A)
- LIMCH1 (LIM and calponin homology domains 1)
- ING1 (inhibitor of growth family member 1)
- IFI44L (interferon induced protein 44 like)
- ZNF329 (zinc finger protein 329)
- NABP1 (nucleic acid binding protein 1)
- CHCHD7 (coiled-coil-helix-coiled-coil-helix domain containing 7)
- CLCNKB (chloride voltage-gated channel Kb)
- ARHGAP35 (Rho GTPase activating protein 35)
- REEP4 (receptor accessory protein 4)
- ABR (ABR activator of RhoGEF and GTPase)
- NPEPL1 (aminopeptidase like 1)
- PPP2R5D (protein phosphatase 2 regulatory subunit B'delta)
- NR0B2 (nuclear receptor subfamily 0 group B member 2)
- BZW1 (basic leucine zipper and W2 domains 1)
- XK (X-linked Kx blood group antigen, Kell and VPS13A binding protein)
- ACOX1 (acyl-CoA oxidase 1)

Down-regulated or lower (40):
ACSBG1, ACVR1, AIMP2, AKAP8, ALX3, ARHGAP28, ARL3, BAG3, BHLHE40, CAPZB, CDV3, CRYBB1, CTAG2, CTNND1, DMAC2L, DYRK1B, EFNA4, ELF4, EPHB1, FBXO11, FOXG1, HFE, HHLA1, HLA-DMA, HUS1,
IDUA, JPT2, KNG1, METRN, PLA2G4A, PRR15L, PTPN1, RECK, RFX5, SH3BP5, STAT5B, TMEM258, VCAN, VPS72, ZNF83

Gene list: CPC017 A375 6H-vorinostat-10.0
